Organism: Mus musculus (genes given as human orthologs)
Source: ChEA3 benchmark signatures
Content: genes that go up after a single transcription factor is knocked out, knocked down or overexpressed (GEO study)

Genes (166):
ACOX2, ADCK1, ANKS4B, APOC3, APOD, ARMCX1, ASGR1, ASPG, ATP6V0A4, AXL, AZGP1, BATF2, CCL17, CD63, CD69, CD86, CDKN1A, CHRM4, CISH, CLK1, COX6A2, CXCL10, CXCL11, CXCL9, CXCR4,
CYP8B1, DDX3Y, DENND4A, DHH, DKK3, DKK4, DLEU2, DMP1, DNAJA1, DNAJB1, DNAJB4, DNMT3L, EGR1, EGR2, EID3, ERLN, F10, FOS, GAS5, GBP2, GBP5, GBP6, GBP7, GJB4, GLA,
GML, GPIHBP1, GPR119, GPR84, H1-2, H1-3, H2BC14, H2BC8, HMGB3, HMOX1, HSPA1B, HUS1B, IFNA14, IFNA6, IGF2BP3, IL1RN, IL2RA, INSM1, INSYN2B, ITGAD, KCNH7, KCNN1, KRTAP5-1, KRTAP5-3, KRTAP5-4,
LCE6A, LILRB4, LPL, LPP, LRRC18, MAGEA10, MALAT1, MIR103A2, MIR128-1, MIR128-2, MIR142, MIR150, MIR155, MIR15A, MIR15B, MIR17HG, MIR200C, MIR216A, MIR27B, MIR29A, MIR301B, MIR30E, MIR340, MIR34A, MIR449A,
MIR455, MIR505, MIR7-1, MMP25, MNDA, MOG, MRC1, NAMPT, NRP2, NUDT11, PLCB4, PLET1, PNMA1, POLG2, POU5F2, PPP1R26, PPY, PRELID2, PRKCH, PSPN, REP15, RGS1, RMRP, RPS13, RSAD2,
RXFP3, SAT2, SCARNA13, SERPINF1, SLC11A1, SLC40A1, SLC7A11, SNHG7, SNORA16A, SNORA20, SNORA23, SNORA28, SNORA31, SNORA33, SNORA70, SNORA73A, SNORA73B, SNORA75, SNORD14D, SNORD14E, SNORD47, SNORD49B, SNORD58B, SNORD87, SOCS3,
SOSTDC1, SPNS2, SPRR2B, ST6GALNAC1, TARM1, TMEM278, TNFRSF13B, TNIP3, TWIST2, UTY, VDR, VSX1, WNK1, XRRA1, ZNF235, ZP3

Experiment: XBP1 KO MOUSE GSE52857 CREEDSID GENE 2766 UP
